Organism: Homo sapiens
Source: Harmonizome dataset NIBR DRUG-seq U2OS MoA Box Gene Expression Profiles
Set type: drug perturbation
Association: gene-drug perturbation associations by differential expression of gene following drug perturbation
Measurement: gene expression by RNA-seq

Increased expression (5):
MYL6, TIMM8B, RPL28, TNNT1, CTHRC1

Decreased expression (5):
- MYH10 (myosin heavy chain 10)
- EPHA2 (EPH receptor A2)
- CTR9 (CTR9 component of Paf1/RNA polymerase II complex)
- EFTUD2 (elongation factor Tu GTP binding domain containing 2)
- SUMO2 (small ubiquitin like modifier 2)

Set: BB-19-ZK81_0.1uM
Dose=0.1uM, 2,4-Dihydro-4-(phenylmethyl)-5-(3-pyridinyl)-3H-1,2,4-triazole-3-thione, Dopamine beta-monooxygenase Inhibitors targeting DBH (Novartis, 667615)
Link: https://pubchem.ncbi.nlm.nih.gov/compound/667615
